CPC014 A375 6H-wortmannin-10.0
Homo sapiens, Enrichr library LINCS L1000 Chem Pert

Set type: genes differentially expressed after treatment with a drug or compound
Resource: https://clue.io/

Up-regulated or higher (73):
CLINT1, EDNRB, APBA1, CLDN7, KIF5B, ACSF2, ACSBG1, CASC3, EPS8L1, KCNJ12, ELK4, LEPR, CDC40, KAT8, TAOK2, ATP2C1, CENPS, DSP, ARHGAP33, ERAP1, CCND1, TMCO1, INPP5D, ARID5B, NR0B1,
GTF2H2B, NTRK2, COX5A, ATXN10, SYK, HSD17B11, COBL, CCHCR1, NR0B2, GHRHR, HAVCR1, CHRNA3, ANGPT2, DNAI2, KCNK7, FZD1, HBB, HCRT, COMMD4, MPC2, CCDC106, DIPK2B, ADIPOR2, NR3C1, MAP1A,
CHRNG, CYP17A1, CASP10, ATG9A, HSPA13, DTNA, ART1, TGFB2, FGF23, ARHGAP28, CAPZA2, GLO1, DMD, CMAS, KDELR2, ASXL2, GLP1R, HACD3, ATP5F1D, CNPPD1, ADRA1A, UTP25, LTBP4

Down-regulated or lower (89):
- ABCC8 (ATP binding cassette subfamily C member 8)
- ABCD1 (ATP binding cassette subfamily D member 1)
- ABCD3 (ATP binding cassette subfamily D member 3)
- ABL1 (ABL proto-oncogene 1, non-receptor tyrosine kinase)
- ACAA1 (acetyl-CoA acyltransferase 1)
- ACOX1 (acyl-CoA oxidase 1)
- ADK (adenosine kinase)
- AFF1 (ALF transcription elongation factor 1)
- ALDH7A1 (aldehyde dehydrogenase 7 family member A1)
- AOAH (acyloxyacyl hydrolase)
- ASS1 (argininosuccinate synthase 1)
- C14orf93 (chromosome 14 open reading frame 93)
- C2 (complement C2)
- C2CD2 (C2 calcium dependent domain containing 2)
- CALD1 (caldesmon 1)
- CANX (calnexin)
- CASKIN2 (CASK interacting protein 2)
- CASQ2 (calsequestrin 2)
- CCL18 (C-C motif chemokine ligand 18)
- CCL5 (C-C motif chemokine ligand 5)
- CCNK (cyclin K)
- CD7 (CD7 molecule)
- CETN3 (centrin 3)
- CFLAR (CASP8 and FADD like apoptosis regulator)
- CHEK2 (checkpoint kinase 2)
- CLCA2 (chloride channel accessory 2)
- COL4A3 (collagen type IV alpha 3 chain)
- COPS7B (COP9 signalosome subunit 7B)
- COPS8 (COP9 signalosome subunit 8)
- COX7C (cytochrome c oxidase subunit 7C)
- CPOX (coproporphyrinogen oxidase)
- CTNNAL1 (catenin alpha like 1)
- CTTN (cortactin)
- CYP1A1 (cytochrome P450 family 1 subfamily A member 1)
- DDX19A (DEAD-box helicase 19A)
- DENND6B (DENN domain containing 6B)
- DHRS2 (dehydrogenase/reductase 2)
- DKK3 (dickkopf Wnt signaling pathway inhibitor 3)
- DPY19L2P2 (DPY19L2 pseudogene 2)
- EHMT1 (euchromatic histone lysine methyltransferase 1)
- EIF2B3 (eukaryotic translation initiation factor 2B subunit gamma)
- ELAVL4 (ELAV like RNA binding protein 4)
- FAM120A (family with sequence similarity 120 member A)
- FASTKD2 (FASTK mitochondrial RNA regulator 2)
- FKBP14 (FKBP prolyl isomerase 14)
- GNG12 (G protein subunit gamma 12)
- GTF3C1 (general transcription factor IIIC subunit 1)
- HSPH1 (heat shock protein family H (Hsp110) member 1)
- HUNK (hormonally up-regulated Neu-associated kinase)
- HUS1 (HUS1 checkpoint clamp component)
- IGFBP1 (insulin like growth factor binding protein 1)
- IGHM (immunoglobulin heavy constant mu)
- IL12A (interleukin 12A)
- KLHL22 (kelch like family member 22)
- KRT31 (keratin 31)
- LINC01565 (long independently transcribed non-coding RNA 1565)
- MELK (maternal embryonic leucine zipper kinase)
- NEU2 (neuraminidase 2)
- NHLRC2 (NHL repeat containing 2)
- NIBAN1 (niban apoptosis regulator 1)
- NOX1 (NADPH oxidase 1)
- NPAS2 (neuronal PAS domain protein 2)
- NPRL3 (NPR3 like, GATOR1 complex subunit)
- NRIP3 (nuclear receptor interacting protein 3)
- OR10J1 (olfactory receptor family 10 subfamily J member 1)
- PARM1 (prostate androgen-regulated mucin-like protein 1)
- PIGB (phosphatidylinositol glycan anchor biosynthesis class B)
- PKLR (pyruvate kinase L/R)
- PRAMEF11 (PRAME family member 11)
- PRAMEF12 (PRAME family member 12)
- PTPRC (protein tyrosine phosphatase receptor type C)
- RASA1 (RAS p21 protein activator 1)
- RRN3 (RNA polymerase I transcription factor RRN3)
- SMC4 (structural maintenance of chromosomes 4)
- SMYD3 (SET and MYND domain containing 3)
- STX1A (syntaxin 1A)
- TAF6 (TATA-box binding protein associated factor 6)
- TAPBPL (TAP binding protein like)
- TFPI (tissue factor pathway inhibitor)
- TICAM1 (TIR domain containing adaptor molecule 1)
- TOR1A (torsin family 1 member A)
- TPD52L2 (TPD52 like 2)
- TRIB1 (tribbles pseudokinase 1)
- ZKSCAN4 (zinc finger with KRAB and SCAN domains 4)
- ZMYM2 (zinc finger MYM-type containing 2)
- ZNF132 (zinc finger protein 132)
- ZNF586 (zinc finger protein 586)
- ZNF821 (zinc finger protein 821)
- ZNF83 (zinc finger protein 83)
